Gene set: HBEGF-SKBR3
Species: Homo sapiens
Database: Enrichr library LINCS L1000 Ligand Perturbations
Set type: genes differentially expressed after treatment with a ligand
Resource: https://clue.io/

Up-regulated or higher (152):
ADAMTS1 AKAP12 ALDH1A3 ANXA1 AREG ASPH ATF3 BAG3 BHLHE40 BTG2 BTG3 C3orf52 CAB39 CCL2 CCN1 CCN2 CCND1 CD55 CD59 CEMIP2 CSGALNACT1 CYTH1 CYTIP DDX21 DDX3Y
DKK1 DNAJB1 DSE DSP DUSP1 DUSP2 DUSP4 DUSP5 EDN1 EGR1 EGR2 EGR3 EIF1AY EMP1 EPCAM EPHA2 EREG ERO1A ETS2 EZR F2RL1 F3 FGF13 FHL2 FOS
FOSB FOSL1 FOSL2 FXYD5 GABPB1 GDF15 GEM GLRX GPRC5A GREM1 HBEGF HPCAL1 HSPA8 IER2 IER3 IER5 IGFBP3 INHBA INSIG1 ISG20 JUN JUNB KDM5D KLF10 KLF2
KLF4 KLF6 KLHDC2 KRT6B KYNU LAMC2 LDLR LGALS3 LIF LXN MAFF MAPK6 MCL1 MET MIR22HG NETO2 NR3C1 NR4A1 NR4A2 NR4A3 NRIP1 NUP98 ODC1 PDE4B PDGFD
PHLDA1 PHLDA2 PLAU PLAUR PLIN2 PMP22 PPP1R15A PRSS3 PTHLH PTP4A1 QSOX1 REG1A RGCC RGS1 RND3 RPS21 S100A10 S100P SDC4 SERPINB1 SERPINB5 SERPINE1 SERPINE2 SFN SGK1
SIK1 SLC20A1 SMAD3 SOX9 SRGN STAP1 STC1 STK17A TFF1 TGFBI THBD THBS1 TICAM1 TIGAR TIPARP TNFAIP3 TNFRSF10B TNFRSF12A TRIB1 TSC22D2 TUBA4A TUBB6 TUFT1 UPP1 VEGFC
VIM ZFP36

Down-regulated or lower (167):
SMC1A, CIT, RAD9A, COG7, EMX2, CXCL13, KRT13, CPVL, RTN3, GAS1, HADHA, NAT1, IDH1, ZNF467, MAGED1, TMT1A, GPM6B, MEIS2, FXYD6, ALOX5, PTPRK, MYH10, KAZN, TCF4, PSMB8,
ADD3, GRK3, H4C3, ID2, COBLL1, DDX17, PENK, PPP1R3C, ISYNA1, BRD8, MX2, PCP4, VWF, GNAL, TSC22D3, ZDHHC11, BBLN, PUDP, GSTA4, RMI1, GALNT12, ARHGEF40, BCHE, EMP2, MRPS16,
DHRS2, LRIG1, EIF1AX, RNASE1, NCAPD3, HMGB1, ATP2A3, FN1, APOD, BCAM, IDO1, PRKAR2B, NDN, UCP2, CPD, PTPN13, LIG1, TNFAIP2, GLB1L2, BHLHE41, ACTR2, CEP15, NSL1, CBX5, PROM1,
PIR, SELENOP, MUC1, FXYD3, NPY, GAGE3, IFT122, RAD23B, MARCHF6, S100A9, TPD52L1, BCL11A, TBL1X, SCGB1A1, ASRGL1, KIF20A, MEIS1, SLCO3A1, KCTD12, SLC26A2, PRODH, MAOA, BMPR1A, SOBP, HLF,
MAOB, HMGB2, EFS, CDKN2C, TROAP, PSPH, TRAK2, UBQLN2, LAMP3, PEG3, RAD21, PURA, MKKS, PEX11A, SYT1, SCNN1A, ALDH3B2, C14orf132, ACSL1, DEPP1, SRD5A1, S100A8, SF1, CRIP1, MTUS1,
PRUNE2, SULT1A1, ASMTL, SCD, ZW10, HOXA5, TRAPPC3, HOXC6, CNPY3, NUPR1, PRPS2, PLAAT4, PEG10, HMG20B, CTDSPL, ESPL1, LSM4, CCNA2, EPHX1, NPY1R, SPON2, ZMYND8, SCG2, TNFSF10, TF,
IGFBP2, IMPA2, BRD3, SUV39H1, CDC25B, BPIFA1, MYB, WFS1, DDIT4, FANCG, NREP, ATP2B4, SH3TC1, SCGB2A1, SLPI, TARP, TMPO
